Organism: Homo sapiens
Source: Enrichr library Disease Perturbations from GEO
Set type: genes differentially expressed in disease samples or models against controls
Resource: http://www.ncbi.nlm.nih.gov/geo/

Up-regulated or higher (216):
AASS, ACSL6, ACSM1, ACTA1, ACTN2, ADAM2, ADAMTS3, ADIRF, ALAS1, ANPEP, APOBEC1, ARHGEF17, ASL, ATP1A2, ATP6V1H, BLVRB, BRDT, C3AR1, CALCR, CAV1, CBX4, CCDC22, CCL19, CCR6, CD27,
CGB5, COL4A2, COQ2, CORO1A, CPN2, CR1, CSRP2, CST5, CXCL11, CXCL13, CYB561, CYP2B6, DAAM2, DCAF4, DDX27, DEFA5, DEFA6, DGKZ, DHX34, DKFZP547J0410, DLX4, DNA2, DOCK10, E2F2, ECPAS,
EFCAB11, EIF2B1, ELOVL2, EML1, EPO, EXOC3, FABP4, FAM153B, FCER1G, FDX1, FOLH1B, FSCN1, FUS, FUT5, GDPD5, GMDS, GP1BA, GP1BB, GPR4, GRIN1, GRM7, GYS2, HCP5, HCRTR2, HDGFL3,
HSD17B2, HSPB1, ICAM1, ID2, IER3, IGFBP2, IGHG4, IL1RN, IRX5, ITIH4, KCNS3, KIF25, KLRD1, KPNA1, KRT83, L3MBTL1, LAMA4, LBX1, LCN2, LMAN2, LOC1720, LRRC37A3, LRRN3, MAGEB3, MB,
MBL1P, MCAM, MEP1B, MKNK2, MLLT11, MMP12, MMP13, MMP20, MMRN1, MPST, MRPL12, MRPL23, MSMB, MVP, MYF5, MYH15, MYO18A, MZF1, NADK, NEFM, NLGN4Y, NOL4, NR0B1, NUCB1, NUDT4,
OASL, OLFM4, ONECUT1, PCCA, PCK2, PDE6C, PDE9A, PEBP1, PEPD, PHEX, PHLDA1, PHTF1, PI15, PIAS4, PIN1, PITX2, PLAAT3, PLIN2, PLXDC1, PMP2, PNLIPRP1, PNLIPRP2, POFUT1, POLR2K, POLR3F,
POLR3G, POU2AF1, PP14571, PPID, PQBP1, PRAF2, PRAME, PRDX2, PRKAA2, PSKH1, PSMB10, PTGFR, PYGO1, RASA3, RASSF8, RBM8A, RCN1, REG1A, REG3A, REPS1, RGS3, RHBDF1, RYR2, S100A9, SCAMP5,
SEC61A1, SEPTIN5, SERPINA7, SETD1B, SFN, SKIC2, SLC1A7, SLC20A1, SLC25A26, SLC26A10P, SLC2A4, SLC5A12, SNAI2, SOCS1, SOX4, SPATA31F2P, SPDEF, SPI1, SSX1, SSX5, TJP3, TLL1, TLN1, TMPRSS15, TMT1A,
TNNC2, TNNI2, TOMM40, TPD52L1, TRIM10, TTI1, TYK2, TYMP, UNC13A, UPP1, WIF1, WSCD2, WWOX, ZFHX2, ZNF548, ZSWIM8

Down-regulated or lower (384):
PALM2AKAP2, ST3GAL4, AGR2, SCNN1B, GNAQ, ITPRID2, FOXF2, GLCE, BNIP3L, GPD2, GPC4, BICRAL, HNF4G, ZNF43, RXYLT1, SP3, CCNG2, SLC25A40, NR1D2, PIK3R1, DDX17, ARFIP1, ATP6V1G1, TOB1, DSC2,
SUPT20H, FAM169A, RNASE4, ZZZ3, SENP6, TM9SF2, ENDOD1, CREB1, NUP58, ASAP2, SNHG29, COL5A2, HAPLN1, TNFSF4, CPE, FPGT, MYH2, SCGB2A1, ADAMDEC1, LOC613037, REV3L, PJA2, SCN1B, MAP3K7, GALNT3,
TRIM44, CLIC5, CDR2, SULT1B1, SRR, DNAJC3, PAPOLA, WWP1, SNAP23, SHOC2, MLLT3, SCARF1, FNBP1L, PAPSS1, EREG, ZFX, NORAD, SREK1, PRKAR1A, APOH, ITM2A, PER2, NRIP1, FRMD4B, PEX12,
NXT2, HIPK1, PDE3B, UGT2B7, TRIM2, KDELR3, PABPC1, LOC100510023, CPM, SEMA6A, KCNK1, NBN, G3BP1, CDS1, DLG1, TMEM123, SCN9A, SUCLG2, PRKAR2B, PLOD2, ANXA5, RHOBTB3, EMP1, ZC3H13, RAP1A,
TPH1, CCN2, HNRNPK, PTGES3, ENPP4, CLIC4, PIK3C2A, SMN2, RGS13, PHF3, ATG12, SYPL1, ANXA7, ZNF267, P2RY1, SMC4, ADD3, PPM1B, FAM3C, TSC22D2, ZBTB6, GCG, WDFY3, HGD, SMAD5,
RMND5A, LOC100288939, IRS1, PKP2, UBXN4, ACSL3, NID2, MYOF, TAF7, CHD1, MINDY2, RAB2A, EXPH5, SKIC3, SI, CLASP2, CMAHP, NPIPB3, VEZF1, MTHFD2, FKBP1A, RBBP5, SPINK5, CUL3, TIPRL,
NUP153, SERINC1, ZKSCAN7, PKIA, LOC100290036, ZWINT, LRRFIP1, SPRY2, YWHAZ, PRKCI, F2RL1, WFDC2, SSX6P, OSBPL8, MBNL2, DMTF1, PLA2G4A, SMPDL3A, ID2B, DSG2, TNFRSF11B, PNRC1, PCMTD2, MGAT2, HMGCS1,
DICER1, MGAT4C, MNDA, LEPROT, FOXA2, NOL7, MYCBP2, TMED7, TFF1, EGR3, TRIM22, RAPGEF5, BBX, BAGE, GNE, ZNF253, BAZ1A, NEDD4, UFL1, S100P, PGAP1, SLC39A8, ADCY7, CCDC69, SLC26A2,
WEE1, EVI5, PTPN12, PCSK1, ZEB2, JCHAIN, PIGR, ZDHHC17, KCTD12, THOC2, ACTR2, HAT1, SLC5A3, DAAM1, DOK5, LINC00869, MATN2, NT5E, PDS5B, HNRNPR, AUTS2, LGALS2, RPS6KA5, ZNF117, TAOK3,
ZBTB11, SH3BGRL, UGT8, NUS1P3, C6orf62, GCSH, PAQR3, LPAR1, SEMA3C, CREBL2, PCK1, STRAP, VPS13A, N4BP1, CDK2AP1, TAF1A, SOSTDC1, MTRR, CLDN8, EIF1AX, SERP1, ISL1, ARHGAP5, KIF5B, GBE1,
CUL5, KDM5A, ACSL4, KDM3A, NEAT1, DSTNP2, CLCN3, ZNF507, TMPO, IVNS1ABP, SUMO4, EXO1, BTG3, SNAP25, RECQL, SMG1P5, CXADR, PIGK, UBQLN2, PLSCR1, PI3, CRIM1, CILK1, FAM8A1, RO60,
RARRES1, XIST, ZNF273, ANXA3, TOX3, PLA2G2A, DDX3X, TNPO1, NELL1, PANK3, MCCC2, CALD1, SYNJ2, DOP1B, LIMS1, PLXDC2, ARF4, TANK, NCOA3, ZBTB14, CEP350, FN1, NEK7, WASF3, VPS4B,
TLR3, HOXA2, MXI1, E2F3, SMG1, SGMS1, NLGN1, ACSM2A, LOC100505643, SERPINB5, TCAF1, CPEB3, PGK1, CTSE, FYB1, ZNF143, CCNG1, SATB2, CCDC6, SPAG9, BMP2K, SLC4A4, PROS1, TFEC, ANKRD12,
PIK3CA, RPS4Y1, TMBIM6, CD58, IGHM, PPP2R5E, AK4, CPA3, BCAS1, CHRM3, IL7, SLC4A7, PKN2, DPYSL2, GAS2, SOD2, EIF4E, SSR1, ARPP19, H4C3, TSPAN6, EIF2S3, SMC3, SLC1A1, APAF1,
SEC24D, TOPORS, ANXA2, SRP72, ABCB1, FRZB, CYP24A1, ZNF518A, BCL10, RGPD8, PPP3R1, GAB1, SRSF11, CAPRIN1, SCAF8, PTP4A2, TPD52, BPTF, TRAPPC8, MPZL2, NECTIN3, STAG1, PRKACB, SPON1, THOC5,
COX20, SMURF2, ZMYND11, SOX9, SYNJ1, MMUT, RBP4, GGH, UTY

Gene list: ulcerative colitis DOID-8577 human GSE6731 sample 759
Study: GSE6731
